Organism: Homo sapiens
Source: Enrichr library LINCS L1000 Chem Pert
Set type: genes differentially expressed after treatment with a drug or compound
Resource: https://clue.io/

Up-regulated or higher (19):
ACAA2 ADH5 ALDH6A1 APEH ASIC2 ASMTL C1QA C1QB CCL2 CDKN2D DDX4 FMO2 MAGI1 PCLAF PDE4DIP PTK2B TDRD3 WASHC3 ZWINT

Down-regulated or lower (11):
- ACAA2 (acetyl-CoA acyltransferase 2)
- ADAM17 (ADAM metallopeptidase domain 17)
- AHCYL2 (adenosylhomocysteinase like 2)
- ARID3B (AT-rich interaction domain 3B)
- ATF4 (activating transcription factor 4)
- BMP7 (bone morphogenetic protein 7)
- CLTB (clathrin light chain B)
- DR1 (down-regulator of transcription 1)
- HOXA6 (homeobox A6)
- HPCAL4 (hippocalcin like 4)
- NPM1 (nucleophosmin 1)

Gene set: CPC013 PC3 24H-BRD-K58347372-10.0
